Integrator Nelf-Mediated Pause Processivity GSE60585 1
Homo sapiens, Enrichr library RNAseq Automatic GEO Signatures Human

Study: GSE60585
Set type: genes differentially expressed between conditions of a GEO RNA-seq study

Up-regulated or higher (250):
ZMYM1, H2BC27P, SNRPGP2, BRCA1, ABCC4, FAT1, COL17A1, H2BC9, HIPK3, EEF1A1, ZNF638, H2BC15, AOX1, GOLGA3, H1-4, TTI2, DDX6, AHNAK2, RP11-673C5.1, RP1-34B20.21, EIF4B, BAZ2B, PRSS12, EIF4A2, KTN1,
POMK, KNTC1, H2BC6, DHRS2, TRPM7, H4C1, DCP2, PLD1, TCF19, METTL23, SKIC3, H3C14, CREBRF, CEP120, RB1CC1, PATJ, SPG11, RMND5A, SPSB2, CREBL2, STAM2, ANKRD26, H2BC10, ZC3H6, GABPB2,
CNTRL, H4C11, MET, ERCC6L2, XIAP, H4C2, ZNF562, ULK4, BORCS5, SETX, ARRDC3, H2BC12L, H3C15, VPS8, TBL1XR1, HBP1, ANGEL2, DYNC2H1, SENP5, H4C15, ZYG11B, RETREG3, SP4, FBXL4, TCFL5,
ZBTB32, RNFT2, RPL26, ARHGAP12, ANKRD36, H2AC6, AP000769.1, MARCKS, RP11-474L11.5, PLLP, NBAS, H3C8, H2BC17, SMIM14, EIF4BP7, H2AC7, H4C16, PSD3, PCDH9, PCMTD1, LRRC75A, H2AC8, CCND1, VPS13C, P4HA3,
H4C3, SBF2, RPS27, H3C10, SFT2D2, CCHCR1, TSHZ2, LIN7C, ZNF518A, ALDH6A1, PTEN, UBR1, STON2, PHACTR2, UTRN, ZNF765, DNAJC22, FAM120AOS, FOCAD, DPY19L1, H2BC4, BTBD9, TLCD1, GDPGP1, ACAP1,
S100PBP, CEP192, PARD6B, RASSF8, ZNF627, SACK1A, MPHOSPH9, STAG2, H2AC17, GAN, PTCH2, TLL1, ATM, TASOR, GAS1, H2BC12, ITPR1, ZNF252P, SLX4IP, GLCE, SP3, H2BC21, H2BP1, MEIS1, H4C5,
SENP7, SPTBN1, FOLR1, VPS4B, SESN3, H2BC11, H2BC7, H1-2, AKAP9, ZNF407, MCM8, RO60, DFFA, ZNF460, CREB3L4, PPP1R9A, AGTPBP1, TMEM107, CFAP97, PHF3, PDE4D, RP11-10O17.1, H4C8, CEP295, COMMD6,
BEST1, ARSG, H2AC11, NEK7, H2AC16, SPC24, H2AC15, C19orf33, IQCH, CYB5D2, ZNF280D, FANCD2, RPS6KA5, ZBED6, SKIL, H4C14, SERPINB5, H3C6, PLCG2, MPPE1, MTR, H3C13, CEMIP2, SVEP1, C2orf68,
NPR3, VWDE, ZNF124, SLC30A7, DHFR, NDUFB1, H2BP2, FBXW7, H4C9, H2AC19, VIT, H2BC26, PHLDB2, H3C2, ZBTB10, NBR1, SYNE2, H2BC18, ACOX1, RP11-823P9.3, ZNF557, H2BC8, TMEM256, H3C4, CD164,
ZNF543, MBOAT1, DPYSL2, GTF2IRD2B, H2AC13, GUCY1A2, C21orf58, MGA, H1-5, TGFBR3, ANKRD36C, BRIP1, TSNAX, EIF3FP1, MYO5C, H2AC21, BROX, H2BC14, RIMBP3C, ACVR2B, BNIP3L, ST8SIA1, H2BC13, H2BC5, RPL13A

Down-regulated or lower (250):
HADHB, FUS, CRTC2, NXF1, SDHC, DEGS1, CD81, GNB1, SLC7A5, SMG7, RAC1, SETD1B, PRKACA, FKBP1A, ARHGDIA, PRPF8, PPIF, GSE1, PCBP1, FMNL1, LENG8, PSMB2, POM121, PLBD2, MTCO1P12,
USP36, BCL9L, SMPD4, ZBED3, MT-CYB, B4GALT1, KMT2B, ANKRD11, SORD2P, MTATP6P1, POLR2A, WASF1, LRRC42, ERG, TAF15, HPRT1, SCAMP3, MBD6, ATP11A, HMGA1, CSNK1D, NME1-NME2, AKR1B1, PON2, NLGN2,
FOXM1, ANKRD52, SRP68, RHOG, MTSS2, VDAC2, HEXIM1, MT-ND4L, TEX261, SRRM2, INF2, SELENOT, PTPN23, ZNF384, TFAP2A, MT-ND1, SORBS3, UBE2V1, ATP6V0C, TNS1, NFIX, MTND4P12, HSPE1, DIAPH1, GMDS,
AKT1S1, PLAGL2, CYB5R3, PCBP2, CTD-2545G14.7, SPCS2, HNRNPA2B1, UBE2R2, MDC1, PCGF2, HECTD3, COASY, EIF1, GNG5, COL1A1, TAGLN2, ADAMTSL4, RBPMS2, CSTB, MINK1, YWHAB, UBE2I, STAU1, PPP6R1, CERS2,
PITPNB, CS, NAA50, PATL1, MT-ATP6, BCAM, MARK2, MT-ND3, BAZ2A, CDC25B, STRAP, TMEM214, MYADM, NBEAL2, GNA12, ECH1, VAPB, KLC2, HNRNPD, EIF5B, ACTMAP, OSBP, HNRNPAB, PAK2, CD276,
TNFRSF1A, PITPNM2, HNRNPA0, PNPLA2, EP400, KMT2D, VAMP3, MAP2K3, MRPL4, NHSL3, KRAS, TPP1, CAPN2, EFHD2, SLC41A1, CKMT1B, RIPOR1, TAF1C, NOP2, CHAMP1, KHSRP, HNRNPH3, MGAT5B, HNRNPM, KIF18B,
ATP2A2, MAP4, TESK1, MTND2P28, NCSTN, PLK1, POM121C, L1CAM, USB1, LAMTOR5, KDM6B, WBP11, PIAS3, OAF, PSMB5, SCAF4, SRCAP, SSRP1, RHOA, FXYD5, ARL2BP, HNRNPUL2, HSP90AA1, CSRP1, SRPRA,
MTCO3P22, PRKCD, CSK, CLPTM1, SLCO3A1, CYCS, GSK3A, PLOD3, TOP1, NPRL3, CCNK, TSLIG3A, GAR1, TNPO2, CTDNEP1, HDAC2, S100A11, KDELR1, CHERP, SNRPB2, MTND4P24, SYNPO, SF3B4, ARHGAP23, PROSER1,
NOB1, HSPA5, PLPPR2, SERTAD2, RAB7A, SRRM1, SCARB1, KAT2A, TSPAN14, GEMIN5, DVL3, SETD1A, MT-ND4, OCRL, FAM157A, PDLIM1, SSR1, PXN, ATIC, MT-CO1, SLC25A23, NUCLEOLIN, NDRG1, MT-CO2, ATXN2L,
LARP1, RNF26, RTL8A, LSM10, RAB5C, GDI1, CCND3, ANP32B, HSP90B1, LAMA5, MT-ND6, CAMTA2, HNRNPA3, ATP6AP1, LASP1, ATN1, SLC35C1, BAG3, PSME3, UTP4, MT-ND2, CCDC86, MT-ND5, MT-CO3, PTBP3
